Gene list: BRD-K10882151_BO2 (inhibits RAD51)_SW948_6.0_h_40.0_um
Species: Homo sapiens
Database: Harmonizome dataset LINCS L1000 CMAP Signatures of Differentially Expressed Genes for Small Molecules
Set type: small molecule perturbation
Association: gene-small molecule associations by differential expression of gene following small molecule perturbation
Measurement: gene expression by L1000 assay

Increased expression (64):
- 1060P11.3
- AARS1 (alanyl-tRNA synthetase 1)
- AIM2 (absent in melanoma 2)
- ARHGEF2 (Rho/Rac guanine nucleotide exchange factor 2)
- ASNS (asparagine synthetase (glutamine-hydrolyzing))
- ATF3 (activating transcription factor 3)
- BAG3 (BAG cochaperone 3)
- CALML3 (calmodulin like 3)
- CD9 (CD9 molecule)
- CDKN1A (cyclin dependent kinase inhibitor 1A)
- CLDN10 (claudin 10)
- COL6A2 (collagen type VI alpha 2 chain)
- CTBP2 (C-terminal binding protein 2)
- CYB5R1 (cytochrome b5 reductase 1)
- DDIT3 (DNA damage inducible transcript 3)
- DDIT4 (DNA damage inducible transcript 4)
- EDEM1 (ER degradation enhancing alpha-mannosidase like protein 1)
- EGR1 (early growth response 1)
- ETV5 (ETS variant transcription factor 5)
- FOSL1 (FOS like 1, AP-1 transcription factor subunit)
- G0S2 (G0/G1 switch 2)
- HCAR3 (hydroxycarboxylic acid receptor 3)
- HMOX1 (heme oxygenase 1)
- HSPA1A (heat shock protein family A (Hsp70) member 1A)
- HSPA6 (heat shock protein family A (Hsp70) member 6)
- HSPB1 (heat shock protein family B (small) member 1)
- HSPB8 (heat shock protein family B (small) member 8)
- IER3 (immediate early response 3)
- IGF1R (insulin like growth factor 1 receptor)
- IL1R1 (interleukin 1 receptor type 1)
- INHBA (inhibin subunit beta A)
- KRT13 (keratin 13)
- KRT14 (keratin 14)
- KRT17 (keratin 17)
- KRT5 (keratin 5)
- KRT6A (keratin 6A)
- MB (myoglobin)
- MBOAT7 (membrane bound acylglycerophosphatidylinositol O-acyltransferase MBOAT7)
- MLPH (melanophilin)
- MMP2 (matrix metallopeptidase 2)
- NBPF10 (NBPF member 10)
- NMRK1 (nicotinamide riboside kinase 1)
- NOTCH3 (notch receptor 3)
- NQO1 (NAD(P)H quinone dehydrogenase 1)
- PHGDH (phosphoglycerate dehydrogenase)
- PHLDA2 (pleckstrin homology like domain family A member 2)
- PLPP3 (phospholipid phosphatase 3)
- PPP1R15A (protein phosphatase 1 regulatory subunit 15A)
- RTN2 (reticulon 2)
- RYBP (RING1 and YY1 binding protein)
- S100A2 (S100 calcium binding protein A2)
- S100P (S100 calcium binding protein P)
- SEL1L3 (SEL1L family member 3)
- SFN (stratifin)
- SHMT2 (serine hydroxymethyltransferase 2)
- SLC7A11 (solute carrier family 7 member 11)
- SNAI2 (snail family transcriptional repressor 2)
- STC1 (stanniocalcin 1)
- TGFA (transforming growth factor alpha)
- TMEM97 (transmembrane protein 97)
- TSPAN1 (tetraspanin 1)
- TSPYL5 (TSPY like 5)
- TUSC3 (tumor suppressor candidate 3)
- TXNRD1 (thioredoxin reductase 1)

Decreased expression (46):
TFRC, CDKN1C, GRB14, ZFP36L2, B3GNT1, GPRC5B, CXADR, TNFSF10, CDC20, CD36, PTGDS, SOX4, TIMM8B, CXCL2, LTF, TCF4, PLAGL1, MAP7, GNAS, CCNA2, GATM, MYO6, SOX11, CALD1, CD24,
CLU, ALDH1A1, GRIA2, CPE, EIF2S3, COBLL1, PTCH1, PIP5K1B, XK, RARRES1, MPO, LAMP1, CCL2, PRDX2, IQGAP2, MREG, IFITM3, LDHB, VSNL1, ARHGEF3, ARL6IP5
